Organism: Mus musculus
Source: Enrichr library TF-LOF Expression from GEO
Set type: genes differentially expressed after knockdown, knockout, mutation or overexpression of the named gene
Resource: http://www.ncbi.nlm.nih.gov/geo/

Up-regulated or higher (230):
1110006O24Rik 1700013H16Rik 1700034J04Rik 1700049E17Rik2 1700071K01Rik 4930483J18Rik 4930513L20Rik 4930523C07Rik 5830495A06Rik 6430710C18Rik 6720420G18Rik A130040M12Rik A630001G21Rik Ache Acss2 Actg2 Actn2 Adamts4 Add2 Adi1 Aga Agr2 AI461619 AI606844 AI854555
AK015332 Akr1c18 Alcam Ambp AV341509 AV381093 AW822287 AW907492 BB023508 BB027042 BB229617 BB255841 BB527337 BB541236 BC021394 BE952768 BE956390 BE956567 BF580235 BG066991 BG071766 Bgn BM206467 Bmal2 C79240
Ca15 Ca4 Capn12 Cavin2 Cavin3 Ccdc191 Ccdc80 Ccdc88b Ccdc9 Cd44 Cd53 Cdh11 Chia1 Chst11 Cib3 Clint1 Col12a1 Col1a2 Cplx2 Crxos Ctxnd1 Cyb5d2 Cyp11b1 Ahrr Cyp2c55
D430030G11Rik Dclk1 Dcn E430024C06RIK Ecrg4 Efhc2 Enpp1 Enpp2 Erap1 Ereg Erich6 Fam114a1 Fam149a Fgf2 Foxs1 Fst Fxyd5 Galc Rgs16 Ghr GM19651 Gm5914 Gpr149 Gpr176 Grem1
Grem2 H4c8 Has2 Hnrnpl Hoatz Hoxb5os Hoxb6 Hoxc8 Hoxd9 Htatip2 Idnk Idua Ifi27 Ifi44l Iglv1 Igtp Inhba Inmt Iqcf5 Klhl15 Lce1f Lce1h LOC630855 Lox Lrriq4
Lrrk2 Ly86 Lyzl4 Mab21l1 Magea4 Masp1 Mboat7 Mcub Meg3 Megf6 Mgp Mia2 Mpdz Msrb3 Mxra7 Myl12b Ncmap Nedd9 Nes Nfix Nmrk1 Nnmt Npas1 Nrp1 Nt5el
Nxf3 Oaf Oas1f OLFR64 Or11h4 Orai2 Otc P4ha3 Pcdh19 Pcdh7 Pde4b Pdlim4 Pdzd9 Pla2g4a Pold4 Pou3f3 Pramel3d Pramel6 Prl8a2 Prrx1 Psd Ptgs2 Pwwp4b Rab8a Rbms3
Rftn2 Rassf4 Rnasel Rrad S1pr1 S1pr3 Sct Sdk2 Sema3a Sema3g Serpina3i Serpinf1 Set Sh3kbp1 Slc35a5 Slc5a12 Slfnlnc Slit3 Smpd3 Smyd1 Snord123 Sntg1 Sorbs1 Sp100 Sp110
Spata21 Sprr2k Srcin1 Stk25 Sult1c2 Syt2 Tbk1 Tbx15 Tcra Tfpi2 Tgm6 Thbd Them4 Timp2 Timp3 Tmem106b Tmem214 Tnfaip2 Tnfrsf14 Tspo Twist2 Umodl1 Usp47 Vamp5 Vasn
Vcam1 Vmn1r11 Zfp503 Zfp9 Zwint

Down-regulated or lower (200):
1457652_X_AT, 1700058M13Rik, 1700063H04Rik, 1700111E14Rik, 1700113H08Rik, 2600002B07Rik, 2610300M13Rik, 2810410P21Rik, 4632432E15Rik, 4930520O04Rik, 4932429P19Rik, 4933436H12Rik, 9330175E14Rik, 9530086P17Rik, Dcc, Acsl1, Acsl6, Acy3, Adamts10, Adat3, AF529169, AI174045, AK015451, Akr1cl, Alyreffm10,
Amdhd1, Anapc16, Ank2, Apc2, Apob, Arhgap10, Arhgap9, Asxl2, Atoh7, AU022240, AV342517, AW047018, AW124039, AW538733, AW545977, BB162460, BB229621, BB345737, BB347455, BB362600, BB377300, BB444165, BB481606, BB504085, BB526799,
BB541054, BB541573, BB557374, BB662083, BE979956, BE993069, BG065649, BG066473, BG067451, BG068108, BG070459, BG070486, BG071755, BG073371, BG075322, BG081925, BG230108, BI076631, BM221121, BM237480, Bmyc, BQ178374, Btbd7, C030045M22Rik, C2cd5,
Cage1, Cd180, Cd3d, Cdh10, Cdk13, Cdyl2, Cep128, Chac1, Chrm4, Cited4, Col4a4, Cyp21a1, Cyp2d9, Cysrt1, D030020J04Rik, Defb1, Dgkg, Enam, Ephb2, Fdft1, Fggy, Foxf2, Galnt6, Gba2, Gimap6,
Gm10699, Gm16630, Gm20383, Gm4988, Gm614, Gmeb1, Gpr15, Gprc6a, Gulo, Haghl, Hjv, Hspa9, Htr7, Htra3, Itsn1, Jrk, Kcnc2, Kcnj14, Kcnj6, Kcnk13, Klhl5, Klra16, Kyat1, LOC100038947, LOC545086,
LOC664787, Lrrc4c, Map1a, Micall2, Mid1, Mnt, Mptx1, Ms4a13, Mtcl2, Muc4, Myh6, Myo1h, Myog, Ncan, Ncr1, Nrxn3, Obp2a, Odad3, Oprm1, Optn, Or1e36-ps1, Otub2, Parp6, Pcdhb12, Pctp,
Pepf, Pgap2, Pitpnc1, Plxna3, Poc1b, Ppp2r2c, Ppp4r1l-ps, Prap1, Prtn3, Psmc2, Rasa4, Rnf151, Rnft2, Rps23, Rrs1, Seh1l, Sla, Septin1, Serpinf2, Sez6l, Sh3tc1, Slc12a8, Slc13a3, Slc2a5, Slc45a1,
Sp4, Spred1, Sptssb, Ssu72, Sufu, Synj2, Tada1, Tent5b, Tex24, Tfap2d, Tia1, Tln2, Tmem232, Tmprss11e, Trim17, Ttc21a, Txnl1, Ubqln2, Vps13c, Wnt10a, Xrn2, Zbtb3, Zfp709, Zscan20, Zscan5b

Gene set: klf5 18983969 embryonic stem cell lof mouse gpl1261 gds3509
Study: GDS3509
